# BRD-K11942486

Organism: Homo sapiens
Source: Harmonizome dataset LINCS L1000 CMAP Chemical Perturbation Consensus Signatures
Set type: small molecule perturbation
Association: gene-small molecule associations by differential expression of gene following small molecule perturbation
Measurement: gene expression by L1000 assay

Increased expression (226):
PPWD1, POLR1HASP, SENP7, LINC00115, TUSC3, DCTN4, RAB28, MED17, HTN1, GOLGA6A, AFF4, COX7C, NDUFS4, PGGT1B, UTP25, TBC1D19, ZNF10, GTF2A2, COMMD10, ZBTB1, ZSCAN32, DUS4L, CENPC, ICE2, MED21,
MANEA, DNAJC9, MTO1, SREK1, PTP4A1, CLK4, TRMT11, KIF5B, NUP205, CXCL11, POLI, ZNF571, ZBTB6, GNA11, CEP152, KNTC1, BNIP2, PNISR, WDR33, SMAD5, ZNF75D, ZCCHC4, CRBN, TVP23B, OARD1,
UBA6, DUSP12, XIAP, TAF7, RSRC2, ZNF227, RPAP3, CKS2, POT1, TASOR2, BTG1, MARCHF5, GTF2H5, SECISBP2, CALCA, PIGC, RFC1, UQCRC2, SOX30, TMED7, ZKSCAN8, TFG, SF3B1, PELO, ARSB,
TCERG1, EOLA2-DT, XPOT, HERC2P3, HNRNPA3P1, CNOT8, TAS2R14, DCTN6, ZBED8, TXNDC15, PTPRC, BET1, TMEM144, ZWILCH, HTN3, FAM149B1, ELF2, ZNF84, TAS2R8, CCDC82, NEK1, PEX1, CACYBP, ACSM3, JAK2,
LUC7L2, GPX5, SRP14, CLN5, TEX15, CAPN7, NCK1, MELK, CAPN6, THAP9-AS1, RYR3, AQR, KANSL2, NAA11, ZBTB35, CCNT2, SCN11A, NGDN, RINT1, CHST11, APTX, GNAT3, LIMCH1, SPG21, TMEM14B,
KDM6A, DEPDC1, ZNF695, JCHAIN, DIAPH3, MFAP3, ZNF184, ABCD2, CYTL1, APOBEC3B, MATR3, MS4A2, H2AZ1, MBD4, SEC61B, ACOT13, IQCH, DLG1, DENND4A, ADCY7, SLC20A2, TMOD2, STAG1, TRIP4, CKS1B,
FAM114A1, TGIF1, ARF4, GSAP, MSH4, IFNA16, EMSY, LMAN1, CDC5L, UGGT2, QTRT2, HAS2, TEFM, MIS12, AP3B1, CENPI, MYLIP, SPG11, PIK3C2G, CENPQ, PCNP, KRT10, RWDD3, ANAPC10, CHCHD3,
MOCOS, MTREX, DZIP3, AP4E1, SMC2, METRN, POLR2C, TCF12, ADD3, RIT1, THUMPD1, TBCA, RRN3, CEP83, FRYL, LSM3, SLC35B1, ZNF214, SPCS1, DR1, ZNF140, ZNF532, UQCRQ, HGF, DAP3,
FBXO38, DARS2, DNAJC7, CHEK1, FBXL4, RTCA, CEP97, R3HCC1L, TAS2R16, SNX16, TRIM23, SOCS6, NMBR, TUBGCP5, CDK2, GPR37, LRAT, MERTK, PIGG, THAP9, ITPRID2, ACAD8, CPEB3, RAB3GAP2, NSMCE4A,
SNX29P2

Decreased expression (418):
ENTPD6, MYBL2, DNM1, CSK, PELP1, LRP3, PYGB, MAN2B1, SH3GL1, SLC35C1, ZC3H3, BIK, CIC, MAZ, SBF1, GSTM2, DBNDD1, RASSF7, LZTS3, ATP13A2, ITPK1, TOP6BL, PKN1, GTF2F1, SPTBN2,
GIPC1, FURIN, GPC1, RECQL5, SH3BP2, LILRB3, KMT2B, ZNF358, SMG5, NPR1, HGH1, MYH7B, BRMS1, GIT1, CEBPA, ABCG4, BCL2L1, FANCA, SH2B2, WDR62, CC2D1A, PAK4, PPP2R1A, SYN1, CPTP,
SPSB1, GRIK5, CACNB3, HR, DCTN1, ARHGAP4, PNPLA6, GRINA, GSTM1, PPP6R1, SUPT5H, ARID5A, PPM1G, TBC1D10B, CNOT3, POLL, FUT6, DMTN, FNDC4, PPAN, IRF3, SEMA6B, REEP2, DEAF1, MAP1S,
TRIM28, ZBTB48, CARM1, PCIF1, KCNQ1DN, LIMD2, GRK6, MGAT1, COLGALT1, AP1G2, NF2, INTS1, PRKCD, RRP1, CTSD, SF3A2, CTIF, KIF1C, POMT2, CEP131, ALS2CL, ATAD3A, OR10H1, GET1, PRKCSH,
POLD1, PALM, ARHGEF1, PITX3, DHX34, MYBPC3, MNMIP1, TERT, HACL2, YBX2, B4GAT1, NSMF, GPI, NOP56, DENND3, SASH3, PRPF6, RNF2, SLC38A12, CCDC9, CACFD1, ARPC4, BICRA, SLC67A1, XAB2,
SUPT6H, EMX1, MMP24, GFUS, PTGES2, DLGAP4, FKBP8, SYT5, HCFC1R1, NPDC1, POLRMT, MISP, KCTD17, TIMP2, SBNO2, CLIP2, EEF1A2, BATF3, OPLAH, HCK, OSGIN1, S100A5, NAA10, UBE2O, CNN2,
CLIP3, RNF126P1, TNK2, MAPK3, PIP5K1C, ADAP1, MAST3, KCNK10, EVPL, FBRS, BOP1, RHOG, HKDC1, TNIP1, OGFR, LMTK2, S1PR4, PCGF2, PTDSS2, SPTAN1, NFKBIB, TP53TG5, S100G, NADSYN1, ZNF629,
MMP15, UBOX5, RALY, NOP14-AS1, FOXK2, UNC119, PDLIM7, SLC4A3, MYBBP1A, SMG6, RNF31, MAP4K2, BCL7A, ARFGAP3, TUBB3, RNPEPL1, WAS, TRAPPC9, DDRGK1, SPATA2L, TBCD, KDM5C, ZBTB7B, ERI3, DCAF15,
PLK3, ADGRB1, PLXNB1, MEGF6, DYRK1B, RUNDC3A, SPI1, ARHGAP1, DNM2, ZNF337, VPS51, KCNIP2, TRIP10, PYY2, EBI3, AGPAT2, POR, LSR, ATP2B3, ZFP36L1, GP9, SPPL2B, CLDN9, MAP2K2, GNAO1,
ASCC2, FSD1, TNFSF14, CEBPE, NCF1C, CACNB1, PRKAR1B, SLC1A5, SNCB, VRTN, SHARPIN, FSTL3, PINLYP, IRF7, EGLN2, VAX2, AEBP1, PLPPR2, STK11, DTX2, KCNQ3, CD79B, ZNF821, SLC52A2, OXCT2,
NOC4L, B4GALT7, PES1, PTPN6, ATG9A, TCL6, KDELR1, MVP, POU2F2, CLN6, AGRN, LOXL1, CIZ1, MARK4, NCLN, SAMD4B, ERCC2, RENBP, GYS1, AP5Z1, PNMA3, MMP17, AATF, PODXL2, ZNF444,
ETFB, RBM42, PICK1, MRPL4, ACOT7, AHCY, PLPPR3, HNF4A, USF2, ZNF408, EPN1, MOSPD3, MED9, SCRIB, SYNPO, SPTB, XRCC3, DUS1L, ERAL1, LIG1, ITGB4, KRI1, INF2, TBKBP1, DENND1C,
R3HDM4, MGAT3, CLSTN3, ZMIZ2, DKKL1, PKMYT1, BLMH, ATP13A1, B3GNT4, HS6ST1, ZNRF4, AGAP2, MC1R, ACTL6B, LTK, FUT3, ADRA2C, RIMS3, INO80B, SHC3, STRN4, KANK3, EFNA3, HROB, NOC2L,
SGTA, SF3B4, ABCB8, PRICKLE3, PCDH1, DPEP1, CHRNB2, SORBS3, HSF1, RAB11B, LMF2, IFNAR2, PFKL, SH3GLB2, JAG2, XRCC1, THOP1, PHKG2, PTGER1, GRIN1, EXTL3, PHF7, RAPGEFL1, PLD2, ADRM1,
PHLDB1, CDH16, SV2A, RFX2, PDGFA, RAB6B, SFXN3, GNL1, CEND1, NCR2, EIF3G, FGF6, ALOXE3, TCL1A, TTC39A, RANBP3, ARHGDIA, ARMC6, KIF21B, RASAL1, CDH22, TRABD, GSDMD, ACTN4, B4GALT2,
AMDHD2, PAFAH1B3, NUCB1, NOS1AP, SNAPC4, MRTFA, SLC8B1, SNED1, HIF1AN, BCAT2, PNPLA2, VEGFB, HOXC8, PIN1P1, GMIP, SLC12A4, FCHO1, HECTD3, RAB15, UNC93B1, MYT1L, SLC12A9, RUVBL2, BIN1, ITPKC,
HRAS, BCL7C, PTGDS, ACVR2A, GPX4, DDX49, CCDC106, LIMK1, TECR, IL22RA1, TMEM74B, LILRB1, APC2, IQSEC1, ERCC1, PRMT7, MASP1, ADGRL1
